Sonic Accelerates Replication Medulloblastoma GSE147410 1
Mus musculus, Enrichr library RNAseq Automatic GEO Signatures Mouse

Study: GSE147410
Set type: genes differentially expressed between conditions of a GEO RNA-seq study

Up-regulated or higher (250):
Acot7, Acsbg1, Adam12, Adcyap1r1, Adgrb2, Adra2c, Ak4, Aldh1l1, Anln, Areg, Armc1, Ass1, Atp1b3, Atp6v0d1, Banf1, Brca1, Bub1, Bub1b, Cacng5, Cad, Camk4, Cbln1, Ccna2, Ccnb1, Ccnd1,
Ccnd2, Cct7, Cdca2, Cdca7, Cdca8, Cdh8, Cdk1, Cemip, Cenpm, Chaf1b, Chga, Chn2, Chrna3, Cmss1, Cntnap4, Col4a1, Col4a2, Csf1, Cspg4, Cxcl1, Dbx2, Ddx21, Dhfr, Diras2, Dlgap5,
Dusp4, Dusp5, Dusp6, Dut, Ect2, Edf1, Egfr, Eif5a, Erh, Etv4, Etv5, Ezr, Fabp7, Fibcd1, Fignl1, Fkbp5, Fn1, Fut8, Fxyd6, Fzd1, Gart, Gldc, Gm10145, Gm14519, Gm20716,
Gm21596, Gm5641, Gm7334, Gm9531, Gng11, Gpc1, Grin2c, Gtf2e1, Guk1, H1f1, H1f3, H1f5, H2ac10, H2ac11, H2ac12, H2ac4, H2ac6, H2az2, H2bc12, H2bc14, H2bc15, H2bc18, H2bc3, H3c15, H3c2,
H3c3, H3c4, H3c8, H4c1, H4c11, H4c12, H4c2, H4c3, H4c4, H4c6, H4c8, Hes6, HIST1H2AP, Hmga2, Hmgb2, Hmgn2, Hnrnpc, Homer2, Hsp90b1, Hyou1, Ier5, Igfbp5, Igfbp7, Il11, Incenp,
Ipo5, Itgb1, Itpripl2, Kbtbd11, Kcne5, Kif20a, Kif4, Kirrel2, Kntc1, Kpna2, Lif, Lmnb1, Loxl1, Lrpap1, Lzts1, Mcm2, Mcm3, Mcm4, Mcm5, Mcm6, Med10, Mfap4, Mgp, Mllt11, Mmp10,
Mmp3, Mmp9, Mxd3, Myl12a, Myod1, Nde1, Ndufa8, Ndufc2, Nedd9, Nell2, Nes, Neurl1b, Nkd1, Ntrk2, Nuak1, Odc1, Oprl1, Pa2g4, Pakap, Paqr8, Pbk, Pclaf, Pde2a, Pdgfrb, Pdia3,
Pdia6, Phgdh, Plat, Plk1, Pold1, Polr2m, Polr3e, Prc1, Prdm13, Ptn, Ptp4a1, Ptx3, Pum3, R3hdm4, Rab11b-ps2, Racgap1, Rad51ap1, Rasgef1c, Rbmxl1, Rnaset2b, Robo2, Romo1, Rpa1, Rpl36a, Rps27a,
Rrm2, Rybp, Sack1d, Sardh, Schip1, Sdc3, Selenoh, Sema3d, Sema7a, Septin8, Septin9, Serpina3n, Spp1, Shb, Sipa1l2, Slc14a1, Slc16a6, Socs3, Sox1, Sparcl1, Spred1, Spry4, St6galnac4, Stat3, Stip1,
Stx6, Tacc3, Tafa5, Tcf19, Tedc1, Tfpi2, Thbs2, Thrsp, Timp1, Tlx3, Tmem132e, Tmem50b, Tnc, Tnfrsf26, Top2a, Tpx2, Tspan5, Tuba1b, Ubxn2b, Uhrf1, Umps, Unc5b, Wars1, Wnt7b, Ywhae

Down-regulated or lower (250):
Col6a1, Bbc3, Kat2b, Tgfb2, Sfrp4, Dkk3, Leng8, Zfp516, Tspan18, Gm21769, Rnasel, Slc9b2, Vtn, Ccl3, Lox, Itih5, Col1a1, Syn3, Vav1, Gad1, Igsf8, Lrrc7, Nrbp2, Acod1, Ccdc80,
Ly6m, Rsad2, Setd1b, Zfp488, Prkcg, Nopchap1, H2-Q4, Ypel3, Cpa6, Lilrb4b, Slc15a3, Mtcl1, mt-Atp8, Vwa2, Atp8b2, Nsmf, Mov10, Crebzf, Parp12, Zfr2, Ankrd16, Thtpa, Reg2, Gadd45a, Anxa4,
Abcc5, Tbx18, Tnfrsf1b, Vegfa, Cyp1b1, B930094E09Rik, Saa3, Gm42791, Gm17131, Pde1c, Xkr4, Zfp968, Gm12191, Irf7, Vxn, AC149090.1, Gpnmb, Lingo3, Bicdl1, Oasl1, Myl9, Shd, Snx32, GM21962, Myo1f,
mt-Nd4, Fmo1, C2, Zfhx2, Zcchc7, Lgals3, Noct, Gm45038, Calb1, H2-K1, Kmt2d, Cfap54, Eomes, Cebpb, Gbp6, Postn, mt-Co1, Cfh, Mthfr, Slc6a20a, Sema5a, Frat2, Kcna1, Ppp1r1a, Wdr45,
Cntfr, Slc7a14, Ogt, Tnr, Mtss2, Ap1g2, Ifit3b, Emilin2, Gpr17, Gbp2, Cmpk2, Itpr1, Hk3, Slc38a6, Trim39, Ptk2b, GM10160, Ifit3, Kcnq3, Gm37515, Arhgap23, Slc2a13, Apoe, Shank1, 1700088E04Rik,
Tmem72, Gm29216, Col9a3, Frmpd3, mt-Co3, Fbxo32, Scd1, Sirpa, Pde4d, Plcb4, Cd52, Fam193b, Gas7, Numbl, Col12a1, Gstm2, Atf3, Gm10600, Col9a2, Kdm6b, Ccdc8, Gm10171, Arhgef33, Zfp280d, Kcnt1,
Slc13a3, Bicra, Col1a2, Dpp10, GM10491, Arpp21, GM21961, Cyth4, Col6a2, Col3a1, Sesn2, Togaram2, Cd84, Akr1c14, Csf2ra, Tmem132c, Kalrn, Nktr, Trim66, Senp7, Hspb8, Mgat4c, Lsamp, C3ar1, C1ra,
Eml5, 2310022A10Rik, Bend7, Igfbp4, Pkd1, Glipr1, Acvr2b, Cfap70, Plek, Cmah, Slc6a1, BC094916, Gpr162, Gm20589, Gm17132, C5ar1, Rem2, Slc15a2, Prrt2, Galr1, Ctss, Tspoap1, Rin2, Gm28661, Slc6a6,
Prkn, Pfkp, Uggt2, Irs4, N4bp2l1, Stab1, Abca1, Apod, Septin4, C1qc, Egr1, Oas1b, Cxcl10, Dlx6, C1s1, Tgtp1, Tyro3, GM11032, Psd4, Ctsz, Tulp1, Gm42927, Gm13722, Caln1, Ypel4,
Slc16a10, Lcp1, Gm10132, Fabp3, Jund, Dyrk1b, 4930447C04Rik, Evi2a, Aebp1, Cybb, Mx2, Map3k3, Chrd, Zdhhc14, Sult2b1, Adcy8, Ccser1, Gm42669, Tcirg1, Atp10a, Rnf225, Trim24, Irf5, Slfn2, Tmc4
